Organism: Homo sapiens
Source: Harmonizome dataset LINCS L1000 CMAP Signatures of Differentially Expressed Genes for Small Molecules
Set type: small molecule perturbation
Association: gene-small molecule associations by differential expression of gene following small molecule perturbation
Measurement: gene expression by L1000 assay

Increased expression (104):
CA2, ENPP2, PRDX2, TP53, ALDH2, GATA6, POU4F1, SULF1, VEGFA, TBC1D31, H2AC6, S100P, SLC38A1, AARS1, CHAC1, ACAA1, NIBAN1, PHGDH, ASNS, GOT1, GARS1, STAMBP, CEP70, TNFAIP3, CEACAM6,
ACTA2, DLC1, NFIL3, S100A8, MFAP5, FOXO3, TXNIP, DUSP1, SLC7A5, MORC4, LCN2, MX1, PAPSS2, PROM1, DDIT3, CARS1, DDIT4, MAP7, VAMP4, EGR2, FA2H, PSAT1, AUTS2, SLC3A2, RGS1,
EFEMP1, BTG3, SH3BGR, SLC7A11, STK26, FYN, HERC5, YARS1, 1060P11.3, TSC22D3, CTH, ATF4, TPSAB1, ASS1, H2BC12, CLIC4, LTF, CEBPG, NUPR1, PCK2, GPNMB, TRIB3, LAMP3, CYTIP, NPR3,
ZFAND1, WARS1, DKK1, RCAN1, EPS8, CHI3L1, FEZ1, ESRP1, RGS2, CPA3, ATF3, SLC25A14, ADO, USP1, HIGD1A, CD69, MGP, GDF15, SLC2A10, DDB2, H1-2, SH3BP4, IMPA2, NFASC, SHMT2,
TPSB2, SQSTM1, CCND2, STAT1

Decreased expression (54):
ACTN1, AHNAK, AKAP12, B4GALT5, BASP1, CADM1, CD9, COCH, CRIP2, DIO2, DNAJA1, DUSP2, EHD3, EXOSC4, FHOD3, FLRT2, FOSB, FSCN1, GALNT14, HACD3, HSD17B11, HSPA1A, HSPA8, HSPB1, HSPH1,
ICMT, IPO7, KLF10, LOC100505650, MAFB, MAT2A, MTA1, NOP16, NPY1R, NSG1, NT5DC2, OPN3, PEG10, PNP, POLG2, PRKAR2B, PRKCD, RASSF2, RRP12, RTN2, S100A4, SELENOP, SFRP1, SLC16A1, SLC39A6,
SMS, TMEM97, TUBB, TUBB2A

Set: BRD-K33272502_DG-041_PL21_6.0_h_40.0_um
